Organism: Homo sapiens
Source: Harmonizome dataset LINCS L1000 CMAP Signatures of Differentially Expressed Genes for Small Molecules
Set type: small molecule perturbation
Association: gene-small molecule associations by differential expression of gene following small molecule perturbation
Measurement: gene expression by L1000 assay

Increased expression (49):
- 1060P11.3
- ADM (adrenomedullin)
- AIM2 (absent in melanoma 2)
- ANKRD10 (ankyrin repeat domain 10)
- ARHGEF2 (Rho/Rac guanine nucleotide exchange factor 2)
- BCL2A1 (BCL2 related protein A1)
- BTG2 (BTG anti-proliferation factor 2)
- CA12 (carbonic anhydrase 12)
- CCNA1 (cyclin A1)
- CCNG2 (cyclin G2)
- CD55 (CD55 molecule (Cromer blood group))
- CTSB (cathepsin B)
- CXCL2 (C-X-C motif chemokine ligand 2)
- CXCL3 (C-X-C motif chemokine ligand 3)
- CXCL8 (C-X-C motif chemokine ligand 8)
- DDIT4 (DNA damage inducible transcript 4)
- DNAJB9 (DnaJ heat shock protein family (Hsp40) member B9)
- FADS1 (fatty acid desaturase 1)
- FBN2 (fibrillin 2)
- HERPUD1 (homocysteine inducible ER protein with ubiquitin like domain 1)
- HLA-DQA1 (major histocompatibility complex, class II, DQ alpha 1)
- HMGCS1 (3-hydroxy-3-methylglutaryl-CoA synthase 1)
- HMOX1 (heme oxygenase 1)
- HSPA6 (heat shock protein family A (Hsp70) member 6)
- ICAM1 (intercellular adhesion molecule 1)
- IGHD (immunoglobulin heavy constant delta)
- IGHM (immunoglobulin heavy constant mu)
- IGKV4-1 (immunoglobulin kappa variable 4-1)
- IGLJ3 (immunoglobulin lambda joining 3)
- INSIG1 (insulin induced gene 1)
- KRT6B (keratin 6B)
- LDLR (low density lipoprotein receptor)
- LPIN1 (lipin 1)
- MUC5B (mucin 5B, oligomeric mucus/gel-forming)
- NFKBIA (NFKB inhibitor alpha)
- NMU (neuromedin U)
- NUPR1 (nuclear protein 1, transcriptional regulator)
- PHGDH (phosphoglycerate dehydrogenase)
- PHLDA2 (pleckstrin homology like domain family A member 2)
- RELB (RELB proto-oncogene, NF-kB subunit)
- RGS13 (regulator of G protein signaling 13)
- SLC1A1 (solute carrier family 1 member 1)
- SLC2A6 (solute carrier family 2 member 6)
- SULF1 (sulfatase 1)
- THBS2 (thrombospondin 2)
- TNFAIP2 (TNF alpha induced protein 2)
- TNFAIP6 (TNF alpha induced protein 6)
- VCAM1 (vascular cell adhesion molecule 1)
- XYLT1 (xylosyltransferase 1)

Decreased expression (20):
ACTN1, BEX1, CD24, CDC25A, CDC42, CSTA, CTSG, CXADR, CYTL1, DACH1, GRWD1, KCTD12, LAPTM4B, NOLC1, PBX3, PRKAR2B, PRSS23, PUF60, TOMM34, VCAN

Gene set: BRD-K62289640_-666_A375_6.0_h_10.0_um
